Organism: Homo sapiens
Source: Harmonizome dataset Tahoe Therapeutics Tahoe 100M Perturbation Atlas
Set type: drug perturbation
Association: gene-drug perturbation associations by differential expression of gene following drug perturbation
Measurement: gene expression by RNA-seq

Increased expression (100):
CDH11, ASPH, NEK7, PDLIM5, COL8A1, GDA, COL5A2, ZEB2, SLC39A8, PM20D1, DCBLD2, GRAMD1B, TFPI, TXNRD1, BCAR3, RPS2, SEMA3A, CD109, CENPF, PSD3, TMX4, EFNA5, CTSC, ARHGAP29, PDE4D,
RASSF8, ASPM, RAB3B, KYNU, GPRIN3, TOP2A, EPB41L3, SPAG9, MFF, PUM2, TGFBR1, ENAH, DISP1, AGFG1, DOCK4, SLF1, DHX9, ADARB2, ITGB1, RTN4, NRCAM, SPTBN1, PTEN, SMURF1, COL4A5,
MKI67, ITPRID2, MSN, ATP13A3, RAPGEF2, MAP3K20, HSPA8, TNFRSF19, SLC4A7, TPM3, CDK17, ANKRD28, HNRNPA2B1, ZEB1, TGFB2, CSNK1A1, PHLDB2, HEATR1, SRPK2, TNPO1, CSGALNACT1, ANKRD36, LPGAT1, ZFC3H1, AP1S3,
LAMC1, CCDC68, BMP6, NRIP1, B4GALT5, DIAPH3, SLC2A13, NCKAP1, FNDC3B, RNF145, IFIT3, ATAD1, HUWE1, CLTC, CRIM1, SP3, CKAP5, MARCHF7, SRPK1, AVL9, RASA2, CARD16, RTN1, PDE4B, COA1

Decreased expression (100):
HSP90B1, GAPDH, VIM, CD55, FN1, TMSB10, HSPA5, RPLP1, FTL, RPS6, RPL35A, IGFBP3, PTMA, TPT1, AGAP1, RPS19, PDE3A, RPS23, CYP1B1, DPP10, RPS24, ABL2, RPL19, RPL34, RPL12,
RPL23, MT2A, CXCL8, RPL31, RPS8, P4HB, CDH13, RPLP0, RPS4X, RPL37A, HLA-A, S100A6, HERC4, RPL26, EIF1, RPS27, RPS29, ATP1B3, CANX, RPL7A, S100A10, HLA-B, SQSTM1, RPL37, AUTS2,
SCD, NDRG1, PDIA3, IL6, RPS14, ERO1A, RPL36A, BASP1, RPL35, RPS21, FTH1, B2M, IER3, SLC38A2, RPLP2, EEF2, ACTG1, GNAS, SOX4, EIF4A1, PGK1, NPAS2, DENND1A, RPL9, RPL36,
PABPC1, RPS16, RPL28, LMNA, EGR1, RPL13A, ARIH1, NAP1L1, RPS25, RPS27A, RPL27A, RPL11, AGTPBP1, WSB1, RPL32, LOC102724023, RPS11, GBE1, TFPI2, MORF4L2, CTBP2, LMAN1, DHRSX, RPS20, NRXN3

Gene list: L-Thyroxine (sodium salt pentahydrate)_NCI-H460
L-Thyroxine (sodium salt pentahydrate) perturbation in NCI-H460 cell line (Tahoe Therapeutics)
